# Leflunomide

Organism: Homo sapiens
Source: Enrichr library LINCS L1000 Chem Pert Consensus Sigs
Set type: genes differentially expressed after treatment with a drug or compound
Resource: https://maayanlab.cloud/sigcom-lincs/#/Download

Up-regulated or higher (245):
A2M, ABCA1, ABCA5, ABHD6, ACADVL, ACSF2, ADGRG2, ALDH5A1, ANGPTL4, ANP32E, AQP3, ARG1, ARHGDIB, ARHGEF9, ARID1A, ARMCX1, ARMCX2, ASPM, ATP1A1, ATP6V1H, AZGP1, AZU1, BBOX1, BCL11B, BCL2A1,
BET1, BEX1, BHLHE41, BMP7, BNIP3L, BUB1, CALML5, CASP2, CAVIN2, CBX5, CCDC28A, CCL20, CCN2, CD200, CD36, CDC25B, CDH2, CDK14, CDK19, CEACAM1, CFB, CFI, CHCHD7, CHEK2, CHI3L1,
CHL1, CLCA2, CLIC5, CLINT1, COG7, COL21A1, CP, CRABP1, CRABP2, CSGALNACT1, CTSD, CTSG, CX3CL1, CXCL1, CXCL12, CXCL14, CXCL2, CXCL3, CXCL5, CXCL6, CXCL8, CYBA, DHFR, DKK2, DLD,
DLGAP5, DPM3, DUSP6, E2F2, EDN3, EGFL6, EGR3, EIF5A, EREG, ERLIN2, ESR1, ETV1, EYA2, FABP4, FABP7, FBXO11, FCGBP, FCGRT, FGG, FMO2, FNDC3B, FOCAD, FOXG1, FOXO4, GABRP,
GALNT12, GALNT6, GANAB, GAS1, GGH, GNAS, GOLT1B, GPRASP1, GSPT2, GSTA4, GTPBP8, HAT1, HBB, HEY2, HGSNAT, HMMR, ID2, ID4, IER5, IFI16, IGFBP4, IL20RA, IL33, ITM2A, KCNJ15,
KCNJ2, KIF11, KIF20A, KRT15, KYNU, LCN2, LDB2, LMO2, LRRC17, LSM5, LTF, LXN, LY75, MAGED1, MAGEH1, MARCKSL1, MBNL2, MELK, MEOX2, MGAM, MOAP1, MRPS33, MSL1, MSRB2, MTUS1,
MUC5B, MYC, MYH10, NCKAP1L, NEBL, NME4, NMI, NPIPB3, NPTX1, NPY1R, NRGN, NRN1, NTRK2, OBSL1, OPN3, ORAI3, PADI2, PAPSS2, PCDH8, PCP4, PDGFD, PDGFRL, PHIP, PHLDA1, PIGP,
PJA2, PLAG1, PLAT, PLCB1, PLIN2, PLP1, PLPP3, PLSCR4, PLXDC1, PNMA2, PODXL, POF1B, PON3, POSTN, PTX3, RARRES1, RET, RGS4, RNASE2, RRBP1, S100A12, S100A8, S100A9, S100P, SCNN1B,
SELENBP1, SFRP1, SIRPA, SLC15A2, SLC26A2, SLC2A10, SLC38A10, SLC4A4, SLC6A14, SLC9A6, SMC1A, SNAI2, SPARC, SPRY1, SPRY2, SRGN, TAPBP, TARBP1, TBX2, TCIM, TCN1, TCTA, TFF1, TFPI, TFPI2,
THBD, THBS1, THBS2, TIMM9, TIMP4, TLE4, TLR4, TMEM45A, TNC, TNFAIP3, TNFRSF1A, TNS3, TOP2A, TOR1AIP1, TRIM22, TRIP6, TSPAN6, TSPYL5, TTK, WEE1

Down-regulated or lower (238):
ABCC5, ADIRF, ADO, AGPAT5, AMIGO2, ANGPTL2, ANXA4, APEX1, ARL4A, ARNT2, ASNS, ATF4, AXL, BAG2, BIK, BPGM, BPHL, BZW2, CALD1, CAMKK2, CAPN2, CARD10, CAV1, CBS, CCDC86,
CCL11, CCL13, CCL18, CCT2, CD209, CD40, CD9, CDC123, CDCP1, CDR2L, CENPX, CHAC1, CHMP4A, CHMP6, CHN1, CHPT1, CHST15, CKB, CLEC10A, CLGN, COL4A6, COMP, CRYBG3, CTSK, CTSZ,
CTTN, CXCL10, CXCL13, CXCL9, DDX21, DDX39A, DEFB1, DEGS1, DIXDC1, DNAJC6, DRC9, DSG2, DSTN, EEF1A2, EFHD1, EIF1AY, EIF3G, EIF5B, ELOVL5, ENPP2, F13A1, FBLN1, FCGR2B, FCGR2C, FGL2,
FHL1, FOXF1, FOXF2, FSD1, GAL, GAS6, GBP2, GLIPR1, GLUD2, GNA11, GNAI1, GOLM1, GPNMB, GPR161, GRB7, GRWD1, GSDME, GUCY1A1, GYG1, HIGD1A, HK1, HOXC6, HSP90AB1, HSPA4L, HSPA8,
HSPB8, IL10RA, INPP5A, ISG15, ITGB1BP1, ITPR3, JCHAIN, JPT1, KCNS3, KCTD5, KIAA0930, KLF6, KRT14, KRT16, KRT17, KRT18, KRT6A, KRT6B, LMO4, LRRFIP1, MAGEA1, MAGEA12, MAGEA3, MAGEA6, MAGEB2,
MAMLD1, MAPKAPK5, MEX3D, MICAL2, MKNK1, MLLT11, MMP3, MOCOS, MOK, MS4A6A, MTCL1, MXRA7, MYLK, MYRF, NAAA, NAT1, NFATC4, NHERF1, NLE1, NLRP2, NMU, NOP56, NUPR1, NUSAP1, NVL,
NXN, ODC1, PAEP, PALLD, PARP12, PDCD10, PDGFC, PDIA5, PDLIM3, PEA15, PFKP, PIN1, PLAAT3, PLEKHM1, PLXNB2, PMP22, POPDC3, PPP3CA, PRMT5, PSAT1, PUS7, PWP1, RAB31, RAB6A, RAB9A,
RAP2B, RBM3, RCAN2, REG1A, RHOB, RIOX2, RNASE1, RPL10, RPP40, RRP15, S100A10, S100A2, SAMD4A, SEMA3C, SERPINE2, SERPINF1, SET, SFN, SFRP4, SGMS1, SIRT7, SLC2A1, SLC38A1, SLC39A14, SLC3A1,
SLC3A2, SLC7A11, SLC7A5, SLC7A8, SMYD2, SMYD3, SNX10, SORD, SPON1, SPON2, SPRR3, SSBP2, STK26, SUSD4, SYBU, TATDN2, TGFBI, TIAM1, TIMM13, TMBIM1, TOX3, TPSAB1, TPSB2, TRIB3, TTLL12,
TTLL7, TUBB2A, UBE3C, UCK2, UPP1, UTP14A, VAMP8, WDR74, XPOT, YWHAQ, ZEB1, ZNF232, ZNF239
